Fluvoxamine_A-172
Homo sapiens, Harmonizome dataset Tahoe Therapeutics Tahoe 100M Perturbation Atlas

Fluvoxamine perturbation in A-172 cell line (Tahoe Therapeutics)

Set type: drug perturbation
Association: gene-drug perturbation associations by differential expression of gene following drug perturbation
Measurement: gene expression by RNA-seq

Increased expression (100):
TRIO, ABCA1, NAV1, DCBLD2, COL5A1, FBN1, THBS2, LOXL2, CDH13, DST, CACNA2D3, AHNAK, KLF7, PODXL, AUTS2, KCNQ5, CRIM1, FNDC3B, AKT3, SERPINE1, KCNMA1, RUNX1, SLC39A11, HIVEP3, ADAMTS6,
XPO1, MYOF, FLNB, ATP13A3, RNF213, COL5A2, MSI2, NAV2, COL8A1, FLNA, CUX1, DIP2C, SOD2, SEPTIN9, FN1, COL3A1, SP3, PLAT, PLOD2, ZMIZ1, HNRNPU, DCLK2, PLEC, PRSS23, ANKRD10,
MACF1, SPTBN1, YWHAQ, APP, TENM3, MYH9, ADAM9, ABI3BP, MAP4K4, CEP170, FSTL1, NCOR2, SEMA5A, CD44, MEIS2, LAMC1, ANKRD11, GPC6, HNRNPA2B1, SUCNR1, NHS, RSAD2, MPRIP, ZEB1, CAPN2,
ZC3HAV1, SERPINB6, ITGA3, UAP1, IGFBP3, KDM6A, TNIP1, PDE10A, STAT1, DYRK1A, ANXA6, LDLRAD4, SBF2, JAZF1, IGFN1, IQSEC1, AHNAK2, KDM3A, NCKAP1, CDC73, MTR, LHFPL2, SDK1, AFAP1, PICALM

Decreased expression (100):
GAPDH, VIM, TMSB10, MT2A, AKAP12, B2M, CSTB, MYADM, PTMA, HSP90B1, SQSTM1, S100A6, EIF1, STC1, IFITM3, FTL, RPS6, LOX, CALM1, RPS8, LOC112694756, FTH1, RPS3, P4HB, POLR2A,
LDHA, RPL37A, GOLGA4, RPL26, HLA-B, ZFP36L1, TPT1, MARCKS, RPL31, RPL12, HSPA5, S100A10, RPL37, RPL23, RACK1, VDAC1, LGALS1, RAB7A, RPLP2, RPL28, RPLP1, RPL34, TPM4, PABPC1, S100A11,
RPL32, RPL36, RPL35A, RPS27A, RPS24, ADM, TM4SF1, RPL11, RPS23, UBC, AKAP9, ARL6IP1, RPL19, PLAUR, IRF2BP2, IFI6, RPS19, SEPTIN2, RPS12, RPS27, RND3, PFN1, HSPB1, TIMP2, OPTN,
RPS5, SLC25A37, RPL9, SPARC, TMEM158, ACTG1, RPS14, SRSF11, HLA-C, PEA15, RPS11, RPL27, IARS1, MTDH, MNT, RPS16, BRD2, FOSL1, RPL35, RPS15, TP53, RPL30, JMJD1C, GOLGB1, ARID4B
